# BRD-K15791587_L-733,060 hydrochloride_VCAP_24.0_h_10.0_um

Organism: Homo sapiens
Source: Harmonizome dataset LINCS L1000 CMAP Signatures of Differentially Expressed Genes for Small Molecules
Set type: small molecule perturbation
Association: gene-small molecule associations by differential expression of gene following small molecule perturbation
Measurement: gene expression by L1000 assay

Increased expression (21):
- ACLY (ATP citrate lyase)
- CYP51A1 (cytochrome P450 family 51 subfamily A member 1)
- DHCR7 (7-dehydrocholesterol reductase)
- FABP7 (fatty acid binding protein 7)
- FADS2 (fatty acid desaturase 2)
- FDPS (farnesyl diphosphate synthase)
- HMGCR (3-hydroxy-3-methylglutaryl-CoA reductase)
- HMGCS1 (3-hydroxy-3-methylglutaryl-CoA synthase 1)
- IDI1 (isopentenyl-diphosphate delta isomerase 1)
- INSIG1 (insulin induced gene 1)
- LDLR (low density lipoprotein receptor)
- LSS (lanosterol synthase)
- MFAP3L (microfibril associated protein 3 like)
- MSMO1 (methylsterol monooxygenase 1)
- NSDHL (NAD(P) dependent 3-beta-hydroxysteroid dehydrogenase NSDHL)
- PPP2R3C (protein phosphatase 2 regulatory subunit B''gamma)
- QPCT (glutaminyl-peptide cyclotransferase)
- SCD (stearoyl-CoA desaturase)
- SLC7A1 (solute carrier family 7 member 1)
- TBC1D4 (TBC1 domain family member 4)
- TBC1D9 (TBC1 domain family member 9)

Decreased expression (14):
- ADA (adenosine deaminase)
- ADH1B (alcohol dehydrogenase 1B (class I), beta polypeptide)
- ASPN (asporin)
- AUTS2 (activator of transcription and developmental regulator AUTS2)
- CPA3 (carboxypeptidase A3)
- DUOX2 (dual oxidase 2)
- FABP4 (fatty acid binding protein 4)
- GPRC5A (G protein-coupled receptor class C group 5 member A)
- ID1 (inhibitor of DNA binding 1)
- LMO3 (LIM domain only 3)
- MGP (matrix Gla protein)
- MXRA5 (matrix remodeling associated 5)
- PLAUR (plasminogen activator, urokinase receptor)
- ZIC1 (Zic family zinc finger 1)
